Organism: Homo sapiens
Source: Enrichr library LINCS L1000 Chem Pert Consensus Sigs
Set type: genes differentially expressed after treatment with a drug or compound
Resource: https://maayanlab.cloud/sigcom-lincs/#/Download

Up-regulated or higher (247):
SERPINB9 FDX1 RFK RARRES1 TPBG PRG2 SPRR2B PDE4B STC2 SMARCA2 ANXA3 IDH2 STRA6 GNAI1 BIRC3 WFS1 SPINT2 DIRAS3 MPO SCN3A EPCAM LTB DRC9 DEFB1 TIAM1
S100A9 TMPRSS11D PYCR1 ATF5 CCL13 RAP1B C1QB PTPRK ENPP2 IL1R1 ATXN7L3B SLC25A14 HPS4 MYLK RUFY3 CHN2 ARNT2 PLAT SCEL B4GAT1 ATP5MC2 SATB2 TGM2 MMP12 CAPN3
RELB UBE2J1 ALOX5 ASB13 FBP1 BMP7 HSPH1 KLK10 PI3 CEACAM6 TCL1B FCHSD2 C1QA MYO7A CXADR SHTN1 ACP5 DKK1 RBP1 MS4A4A SLA PDCD4 SPON1 S100A8 PRSS21
CCL18 CANX FCER1G RCAN1 EAPP PTP4A1 CEMIP CFI BIK DKK3 KRT13 CLIC5 ESRP1 TNFRSF11B LAPTM4B GALNT12 MYB SLC3A1 TESC PCOLCE ARL4A PCNA IGFBP2 ERBB4 C2
PAK1 POSTN PARM1 SERINC5 TPD52 FRMD4B TMEM176B MAGEH1 CA2 NAP1L3 PLS1 FPR3 NFKB2 MALT1 TNFSF13 CLNS1A CALB1 EZR ABCC5 PUDP CFAP298 ABLIM1 SLPI PRKCQ ENPP4
DNPH1 MARCKS LGALS9 SPINK5 IDO1 ANXA11 TMEM176A ANXA1 TAPBP MRPL48 KCNJ2 SMCO4 LMO4 MAL ALOX5AP CFB CCL17 SULF1 BICC1 PGC ANAPC15 RRS1 ITGB3 ABAT ATP5MC1
GRN SLC2A10 CPVL PDP1 DPEP1 DNAJC6 CEBPD DMBT1 LAMP3 CIAO3 SULT1C2 ST3GAL5 PCSK1N STC1 AQP3 PDGFC KRT6B WIF1 ALCAM FOLR1 SPRR1A CD209 CDH2 TNFRSF21 MYBPC1
TSPYL5 OXCT1 VDAC1 STXBP6 IGFBP5 KIAA0040 DIP2C PENK WNT5A STK32B NAB1 GPD1L SIGLEC1 FXYD2 AOPEP S100A7 FSD1 KCNJ16 SERPINI1 NUP107 SMAD2 HSPA8 BEX1 GAB2 TACSTD2
SDC4 SERPINB1 STOM IVNS1ABP TNFSF10 SAT1 DRAM1 ICAM3 HNMT LRRFIP1 SYT17 KRT19 IKZF1 RBM47 GNG4 SPRR3 TARBP1 APOD AOC1 SNAP25 SYT1 VAV3 EIF4B CADM1 C2CD2L
RNASE1 BEX3 ADA2 MET RAB21 SEMA5A ADIRF EDEM1 BRCA1 TNC ALDH5A1 UCP2 CCT8 EIF3A MXRA5 CTSG EIF5 SMAD1 SLC1A3 RHCG SPRR1B ELF3

Down-regulated or lower (245):
ABCA2, ABCA8, ABHD17A, ACAT2, ACD, ACKR3, ADAT1, ADH1B, ADIPOQ, ADORA2B, AGTPBP1, AHNAK2, AKR1B10, AKR1C1, AKR1C2, AKR1C3, ALDOC, ANXA10, AP2S1, APOLD1, ARHGEF40, ASPH, ASPN, ATF3, ATP6V1D,
AZGP1, BCHE, BECN1, BID, BSG, C2CD2, CALCA, CALHM2, CALML5, CARHSP1, CAV1, CCL2, CCL20, CCL21, CCL5, CCN1, CD302, CD320, CD34, CD36, CD99, CDC34, CDC42EP3, CDH19, CDKN1A,
CDKN1B, CES1, CH25H, CHI3L1, CHI3L2, CHRDL1, CLDN5, CLPX, CXCL12, CXCL2, CXCL8, DBI, DCAF10, DDIT4, DHCR7, DHDDS, DHRS11, DHRS2, DNAJB14, DNMT3B, ECM1, EGFR, EIF1AY, ELOVL4, EMP3,
ENAH, EPHB6, EPHX1, FABP4, FABP5, FADS2, FAM13A, FASTKD5, FAXDC2, FN1, FNBP1, FXYD5, G0S2, G6PD, GADD45A, GADD45B, GAL, GBP2, GCLM, GNAS, GNG12, GOLM1, GPM6B, GPX3, GRB14,
GRK5, GSTA4, GSTM3, HBB, HLA-C, HMG20B, HMGCS1, HMOX1, HOMER3, HSD17B2, HTR3A, ID1, ID4, INPP5A, INSIG1, IRAK1, ITGB1BP1, ITM2A, ITPKB, ITPRID2, KDM5D, KDR, KLF2, KYNU, LAMA3,
LAMB3, LAP3, LAT2, LEPR, LGALS1, LIPG, LPAR6, LPCAT1, LRP5, LYZ, MAGEA1, MAGEA12, MAGEA3, MAP2K2, MAP7, MAPKAPK2, MARCKSL1, MATN2, MBOAT7, MCAM, MEIS2, MEOX2, MFAP5, MGP, MICALL1,
MN1, MOCOS, MPZ, MSMO1, MXI1, NDRG4, NID1, NOTCH2NLA, NPY1R, NR2F2, NSDHL, NTAN1, OGN, OPN3, P2RX5, PCOLCE2, PCP4, PDE10A, PDGFRL, PGAM1, PGRMC2, PIEZO1, PIP4K2A, PLA2G2A, PLAC8,
PLIN2, POLR2E, PPARG, PPP2R3C, PRDX2, PROCR, PROM1, PTGER3, RAPGEF4, RBPMS, REEP1, RET, RGS16, RGS5, RND3, RNF24, RPA3, RPS4Y1, S100A4, SCG5, SCPEP1, SERPINA3, SFRP1, SFRP4, SH2B3,
SH3BGRL3, SHB, SKAP2, SLC25A1, SLC2A6, SLC30A1, SLC35A3, SLC6A8, SMTN, SNAI2, SNCA, SQLE, SRP72, SRPX, SSBP2, ST3GAL1, STK10, STUB1, SUB1, SYPL1, TAC1, TENT4A, TES, TFPI, TGFB1I1,
TGFBR3, THAP11, THBD, TIMM22, TIPARP, TLE1, TLE2, TMEM158, TRAPPC3, TRIB3, TUBB2B, TXNIP, UBB, VAMP1, VAT1, WIPI2, ZMIZ1, ZNF12, ZNF226, ZNF586

Gene set: Floctafenine
